Set: LJP009 HA1E 24H-GSK1059615-3.33
Species: Homo sapiens
Database: Enrichr library LINCS L1000 Chem Pert
Set type: genes differentially expressed after treatment with a drug or compound
Resource: https://clue.io/

Up-regulated or higher (36):
HSPA1A, THBS1, COL11A1, NELL2, DNMT3A, SCUBE2, PBX3, PLA2G4A, POSTN, CAST, MMP11, PNP, HLA-DPA1, FOLR1, VCAN, AHNAK2, YTHDF1, SCGB2A2, TCF4, TMSB15A, PSD3, C1orf115, WFS1, TSC22D2, ELK3,
HTATIP2, HLA-DRA, PPP3CA, TRIM2, KCNK1, SCGB2A1, S100A8, MT1M, ARL4C, COL3A1, PDE2A

Down-regulated or lower (30):
AKR1B10, ASCL1, BEX1, CD69, CETN3, CPE, DNAJB6, EGFR, FHL1, GPX3, IL1R2, IL6ST, ISOC1, JCHAIN, KLF9, LGALS3BP, LPAR6, PGAM1, PLA2G2A, RGS5, SCG2, SCML1, SCNN1A, SHC1, SORL1,
SPINT2, TF, TFPI2, TIMM9, TM9SF3
